Organism: Homo sapiens
Source: CM4AI KOLF21J CRISPRi Gene Perturbation Atlas, Harmonizome

Up-regulated genes (268):
C3, WFDC13, TMEM229B, TGFB3, MAP2, PRR35, TINCR, ARR3, ASCC1, C19orf18, TRPV1, GPR78, RGPD1, SYTL2, FAM110C, LRRC46, RGS7BP, MYH13, TOP2A, ITGA11, CABYR, RHBDD1, SLC23A3, PCDHA13, STOML3,
LRRC2, VMO1, KCNIP2, GUCY2F, BGN, CNP, TAS2R46, PHF24, SPATS1, CABCOCO1, PADI1, IGFL2, CYP2E1, GREM1, NOTUM, SLCO2B1, CCDC27, USP10, FOXJ1, UCP1, HMGCS2, C8orf74, PPIB, PDCD1, TSC22D1,
SLC5A7, LCN10, ASPA, TPGS2, PIP, TNR, CALD1, ZNF843, HIC2, CRB1, SIRPD, RGS4, LRRC73, KCNE2, ANXA10, KCNN4, EOMES, RSPH10B2, PAX7, RAB36, XAF1, ABCA5, TAFA3, NDUFA2, EIF2AK1,
NT5C1B, CYB561D2, CLSTN3, NGFR, TRPC5OS, IL4I1, IQCF1, DNAAF8, ACSS1, BIRC7, APOE, EHHADH, GPR37L1, GMCL2, RAD21L1, TEX11, DNAI1, KCNK4, ACKR5, C6orf58, HCRT, GPR12, FAM81B, MAMLD1, ISLR2,
SAMD1, DXO, GLYATL1B, MAPK11, F2RL2, VCX, PDZD2, DYDC1, NR0B1, IRF8, CBX8, ZNF462, MSX1, OR52B6, SENP3, LIPH, GPR68, KCNV1, NDP, EFNA5, EFEMP2, RNF39, CDKL3, TNFSF4, MEX3B,
H1-6, PLSCR2, LOXHD1, ACMSD, VNN2, LITAF, TRIO, SYCE3, TEX52, MMP20, WT1, RTP3, CMC2, CARD9, ACAP3, LPIN3, GHRHR, TEX53, GATM, NANOS3, RAX, MSR1, HYAL1, CACNA1E, KLHL35,
CRH, SYNGR4, SERPINA9, GLT6D1, PMP2, SHE, SLC18A1, KCNK2, ABCA10, LRRD1, IGLON5, ESS2, CCDC83, MUC5B, DEPP1, RNF113B, FANCG, TSKS, PARVG, NUCB2, SLC10A6, ZAR1L, EIF2S3B, CSRNP1, GDF9,
UGT2B4, PRCD, C10orf105, PLEKHF2, ARHGEF35, SPDYE17, MYL4, KCNK12, GPRC6A, UBE2D4, CHMP4C, B3GNT8, STK31, THBD, SYS1, SMPD1, CA1, F2RL3, FBXO40, CD5, CNTNAP4, EPS15, KLK5, SF3B2, CD177,
GSC2, INHA, SDR16C5, SMC2, CD28, APOA1, LAIR1, CFAP276, DMRTC1B, TAS2R5, ANGPTL5, C9, MFAP2, GADL1, GPR141, ABRA, P2RX7, OVOL1, SCN10A, CLPSL1, THPO, DEFB131B, KRT9, ZNF446, CCDC80,
PTCRA, RCE1, RSPH1, ATF7, NEDD4L, KMO, ANKRD61, BTG4, RXFP1, UBE2B, AXDND1, ADAMTSL5, SAMD15, CBLN3, PTPN22, PRR11, PTAFR, PSTPIP1, KLF17, CSDC2, NPFFR1, JAML, GPR119, PLK2, AIPL1,
KIAA1755, AGTR1, FRG2C, PROZ, PRDM12, SLC17A8, IZUMO3, DAGLA, LKAAEAR1, SFTA2, SLC6A3, PTGIR, KLHDC1, RNASE6, MYL6, HLX, CHMP1B, RASSF6

Silenced gene: ARIH1
